# LJP009 HCC515 24H-dasatinib-0.04

Organism: Homo sapiens
Source: Enrichr library LINCS L1000 Chem Pert
Set type: genes differentially expressed after treatment with a drug or compound
Resource: https://clue.io/

Up-regulated or higher (49):
ALDH3A2, SELENBP1, IFITM1, SELENOP, CRIP1, AGR2, TCIM, EHF, ADAMDEC1, WIPI1, CMAHP, NLGN4X, P4HTM, CLU, CHL1, ENPP1, AMDHD2, ADAMTS1, EPHX1, LY75, WFDC2, ELF3, BCL3, HMOX1, AKR1C3,
PECR, PLEKHB1, TOX3, RARRES1, C1RL, RGS1, CD36, SYNE3, SLC34A2, SNHG14, CHI3L1, SLC44A4, TSPAN12, MSX1, PDGFD, HMGN3, CEBPD, CP, ST3GAL5, RBM47, AQP3, SLPI, SPP1, CXCL5

Down-regulated or lower (37):
- ACOT7 (acyl-CoA thioesterase 7)
- ADGRL2 (adhesion G protein-coupled receptor L2)
- ALDH1A3 (aldehyde dehydrogenase 1 family member A3)
- AREG (amphiregulin)
- ARL4C (ARF like GTPase 4C)
- ASAP2 (ArfGAP with SH3 domain, ankyrin repeat and PH domain 2)
- ATG3 (autophagy related 3)
- AXL (AXL receptor tyrosine kinase)
- CCND1 (cyclin D1)
- CDH10 (cadherin 10)
- CHIC2 (cysteine rich hydrophobic domain 2)
- COL5A2 (collagen type V alpha 2 chain)
- DSG3 (desmoglein 3)
- EFEMP1 (EGF-like fibulin extracellular matrix protein 1)
- ENC1 (ectodermal-neural cortex 1)
- FEZ1 (fasciculation and elongation protein zeta 1)
- FOSL1 (FOS like 1, AP-1 transcription factor subunit)
- GPRC5A (G protein-coupled receptor class C group 5 member A)
- HBEGF (heparin binding EGF like growth factor)
- LGALS1 (galectin 1)
- LMO3 (LIM domain only 3)
- MGLL (monoglyceride lipase)
- MGP (matrix Gla protein)
- MRPS16 (mitochondrial ribosomal protein S16)
- NPTX2 (neuronal pentraxin 2)
- PLEK2 (pleckstrin 2)
- PRSS2 (serine protease 2)
- PRSS3 (serine protease 3)
- PTGER4 (prostaglandin E receptor 4)
- RGS4 (regulator of G protein signaling 4)
- RHBDF1 (rhomboid 5 homolog 1)
- S100A9 (S100 calcium binding protein A9)
- SERPINB5 (serpin family B member 5)
- SLC16A1 (solute carrier family 16 member 1)
- SPRY2 (sprouty RTK signaling antagonist 2)
- TFAP2A (transcription factor AP-2 alpha)
- YME1L1 (YME1 like 1 ATPase)
